Organism: Mus musculus
Source: Enrichr library RNAseq Automatic GEO Signatures Mouse
Set type: genes differentially expressed between conditions of a GEO RNA-seq study

Up-regulated or higher (250):
2810047C21Rik1, Acaa2, Acot13, Ahsa2, Alkbh5, Ankrd40, Anln, Arhgap12, Atg12, Atp5f1c, Atp5f1e, Atp5mk, Atp6v1e1, Atp6v1f, Bbox1, BC026585, Bdh2, Bnip3, Btaf1, C1galt1c1, Ca13, Cab39l, Calm3, Calr, Caprin1,
Ccar1, Ccdc117, Ccdc85b, Ccng1, Cct4, Cct7, Cdk2ap2, Cebpa, Cfap144, Chchd2, Chchd3, Chordc1, Cox4i1, Cox8a, Cox8b, Creld2, Cryab, Cxcl14, Dmp1, Dnai3, Dnaja1, Dnaja4, Dnajb1, Dnajb11, Dnajc3,
Dpysl2, Dusp19, Dynll1, Echdc1, Egln2, Eif1, Elob, Enho, Entpd4, Entpd4b, Epdr1, Ermn, Etv1, Fau, Fkbp14, Fkbp4, Fosl2, Fth1, Ftl1, Gabra2, Gjb6, Glrx5, Gm16867, Gm21451, Gm29216,
Gm45140, Gna12, Gphr, H2ac19, H2az2, H2bc6, Hadhb, Hsd11b1, Hsd17b4, Hsdl2, Hsp90aa1, Hsp90b1, Hspa1a, Hspa5, Hspa8, Hspd1, Hsph1, Id4, Ide, Kcng4, Kctd10, Khdrbs3, Kif5b, Klf4, Klhl2,
Kmt5a, Ldhb, Lman2, Lonrf2, Lrrc75b, Lrrtm3, Lsm1, Manf, Map1lc3b, Map3k10, Mdh1, Micos10, Mkks, Mkx, Mlec, Mro, Mrps22, Mrps6, Msantd4, Mtrnr2l7, Naa50, Nadk2, Nanp, Narf, Ndufa12,
Ndufa2, Ndufa3, Ndufb2, Ndufb8, Nek7, Nicn1, Nr4a3, Nt5c, Nudt3, Nus1, Oga, Ostc, Otub2, Oxct1, Oxsr1, P4ha1, Pals2, Paqr7, Pcdhga5, Pdia3, Pdia4, Pdia6, Pdk4, Pdp1, Pgk1,
Phlda3, Phyh, Pip4k2a, Pip4p2, Pkhd1l1, Pkp4, Pla2g4a, Plcd4, Polr2f, Pop5, Ppp1r35, Ppp1r3c, Prom2, Psmd8, Ptges3, Ralgps2, Rapgef4, Rapgef5, Rcn2, Rheb, Rhobtb2, Rin3, Rnf7, Rpl13, Rpl18,
Rpl18a, Rpl24, Rpl26, Rpl30, Rpl31, Rpl36a, Rpl37, Rpl37a, Rpl41, Rpl6, Rplp0, Rps16, Rps2, Rps24, Rps4x, Rps5, Rps9, Rsl24d1, Rtn3, S100a10, S100b, Samd8, Sap30, Sarnp, Schip1,
Scnn1a, Sco2, Sdcbp, Sdf2l1, Selenom, Setd7, Shank3, Slc14a2, Slc38a2, Slc5a3, Snx16, Spcs2, Spred1, Spsb4, St13, St3gal4, Stard3, Synj2bp, Tceanc2, Tent5a, Timm23, Tinagl1, Tle5, Tmco1, Tmem242,
Tmem33, Tmt1a, Tomm7, Tprg1l, Tpt1, Trnp1, Tsnaxip1, Tspan5, Txnl4a, Ube2s, Uba52, Unc119b, Uqcr11, Uqcrh, Usp31, Utp6, Vegfb, Vps35, Wdtc1, Xbp1, Yipf4, Zcchc24, Zfp770, Zfp968-ps, Znhit1

Down-regulated or lower (250):
Myh7b, Adamts3, Tecpr2, Abcb8, Slc40a1, Nup93, Spaca6, Coro1c, Chpf2, Cers4, Chd4, Reck, Parpbp, Rccd1, Leng8, Cyp3a13, Angptl2, Slc41a3, Zfp512b, Rasal1, Fam135a, Frmd4b, Tiam1, Tmem265, Tnip2,
Nptxr, C4b, Pik3r4, Plekha5, Gm21244, Hyi, Zfp687, Fam76b, Sema4a, Rbm33, Ewsr1, Ebf2, Gm6741, Btnl10, Abcb1b, 4930519G04Rik, Ice1, Arhgef40, Trmt13, Neil1, Zfp810, Ppan, Rab43, Slc26a2, Plekhd1,
Kmt2e, Arid4b, Son, Aldh1b1, Ms4a1, Sema4g, Spon1, Ace2, Ablim2, Zfhx2, Phf21b, 2410002F23Rik, Usp11, Tob1, Atp11b, Pdgfrb, Mpg, Ssbp4, Farsa, Eme2, Tnik, Csmd3, Ss18l1, Slc23a2, Grik1,
Rbm5, Dock7, Fus, TAZ, Crb1-ps, Armcx5, Ltb, Ttc14, Gramd2a, Tbc1d24, Reln, Faap100, Sp2, Celf3, Ppfia4, Srgap2, Gm18537, Chd8, Pin4-ps, Gm26558, Zfp341, Apoc4, Hnrnpdl, Cirbp, Col9a2,
Map1a, Hook1, Snapc4, Pwwp3a, Spint2, Scn8a, Plekhn1, Gm16044, Dagla, Srcap, Slc26a11, Ankrd39, Uvssa, Adamts2, Ankrd44, Slc12a9, Cchcr1, Cnot12, Rhox4b, Pcgf2, Akap8, Zfta, Zfp827, Arglu1, Slc38a3,
Hic2, Setdb1, Zfp26, Zfpm2, Csmd1, Tcerg1, Cand2, Kmt2b, Cep70, Pde10a, Sgsh, Rrbp1, Peg3, Nr1d1, Aspg, Cep78, Wdr6, Pyroxd2, Med23, Actb, B4galnt4, Arhgef2, Phf12, Cpeb4, Tnni1,
Egf, Ofd1, Rbak, Zkscan2, Gm11400, Nxpe4, Setd5, Cbx4, Hexd, Proser1, Midn, Fbxl12, Mrgpre, Trim43a, Erf, Trim52, Abca8b, Phf14, Anks4b, Heyl, Adgrl2, Pip5kl1, Opalin, Hps1, Usp36,
Phldb1, Col16a1, Mmp16, Haao, Mical1, Krabd3, Timm44, Vmn2r1, Flna, Abca17, Nfrkb, Pcdhgb5, Col11a2, Pcdh15, Ddx46, Taf1b, Ndst1, Pnn, Epha8, Efcab11, Nlrx1, Prob1, 1700028B04Rik, Gm9964, Ammecr1,
Zfp386, Hnrnpr, Rab36, Eno3, Alkbh3, Mysm1, Tex9, Fxyd3, Rwdd3, Cacng3, Sez6l, Gm12070, B3galnt2, Siah1b, Fnbp4, Cpne2, Peli1, Slc8a2, Zfp941, Frmd3, Nemp2, Tet2, Lrrc8b, Fjx1, Tmod1,
Eps8l1, Cdc25b, Cd300c2, Nav1, Cspg4, Dnajb5, Dync1h1, Tnfaip2, Rcor3, Nol11, Gm37240, H2-Q4, Ccdc88c, Zranb2, 4933427D14Rik, Agbl5, Lrif1, Itga4, Dhx33, Tenm3, Dcx, Adamts16, Akr1d1, Garnl3, Atp8b1

Set: Triggering A1-Like Tri-Glial Dysfunctions GSE156542 1
Study: GSE156542
